Set: Mouse cardiacventricle 4 months vs 25 months GSE12480 aging:149
Species: Mus musculus
Database: Enrichr library Aging Perturbations from GEO
Study: GSE12480
Set type: genes differentially expressed between older and younger samples
Resource: http://www.ncbi.nlm.nih.gov/geo/

Up-regulated or higher (468):
Slc16a7, Ctss, Slc7a5, Nox4, AI607873, 1700025G04Rik, Nppa, Mpeg1, C4b, Hp, Fstl1, 1200016E24RIK, Sds, Ccl11, Il33, Mfap5, Cacna1h, Ccl2, Aebp1, Mgp, Smad7, Adamtsl3, Nupr1, Mybphl, Prelp,
Hacd4, Itga8, Tmem176b, Fyb1, Cyp1b1, Synpo, Mfap4, Vwc2, Bnip3, Ahnak2, Plek, Fkbp5, Aspa, Cfh, Serpine1, H2-Q7, Samd9l, Mrc1, Olfml1, Abi3bp, Fgl2, Rnase4, F13a1, Ifi27l2a, Fam107a,
Cdh11, Ccn2, Shtn1, Zbtb16, Klk1b26, Ecrg4, Tmem98, Alox12, Man2a1, Inmt, Stmn2, Rab5c, Cnpy4, Msln, Casp4, Amtn, Ndnf, Akr1b8, Angpt1, Nr1d1, Tnxb, Gbp6, Adh1, Astx5, Srebf1,
Ccl12, Cd209f, Asns, C3, Sulf2, Tm4sf1, Snhg14, Pabir2, Lcn2, Pth1r, Htra4, Cd209g, Ly6a, Uchl1, Cytl1, 3930401B19Rik, Gypa, AI317158, D9Ertd292e, Adcy4, Cnmd, Clec10a, Clec4a3, Plagl1, Rpl3,
5830411K21RIK, Timp3, Tac1, Tdrp, Col14a1, Evi2b, Thbs4, Apoe, Clec4n, Calhm5, Ptgfr, Fgf12, Pamr1, Flna, Selenom, Slc4a1, Snca, Myh7, Ccl8, Efhd1, LOC100503923, Nup107, Pisd-ps1, LOC100047123, Penk,
Tmem45a, Tagln, Skap2, Ahsp, Ctla2b, Ms4a6b, Hsd17b7, Pcdhb17, B3galnt1, Bpgm, Oasl2, Nudt4, Ifit3, Igkv6-23, Cyp2b10, Cd9, Pf4, Prr13, Cd68, Tent5c, Irx5, Ppbp, Serping1, Ciart, Pira1,
Tgfb3, Ier3, Cd248, Pla1a, Wfdc17, Crip1, Vim, Evi2a, Eif4a1, Lyve1, C3ar1, Crlf2, Hsd17b12, Ugt1a10, Alas2, Tfrc, Chd6, Egln3, Ankrd37, Ccdc80, Copg2, Sfrp1, Trim10, Slco3a1, Arrb1,
Rgs18, Slc2a3, Acsm5, Plvap, Irx3, Fxyd6, Pawr, Itgb8, Meox1, Ctsz, 1810055G02Rik, Dct, Cysltr1, Stbd1, Myl4, Mir100hg, AI256396, Rspo1, Igfbp6, Prkcq, Amy1, Olfml2b, Aldob, Tmem51, Stard10,
Plac9, Tmprss13, Myoc, Ear12, Lypd8l, AI314604, Rassf9, Bgn, Gm13238, Efhd2, Sod3, Igf1, Cyp2e1, Col18a1, Ncln, Upk3b, Maff, Mt2, Clec1b, Gm7609, H19, Scn4b, Kcnt2, Ccl6, Ifitm6,
Tmem47, Cds1, Comp, Tbc1d2b, St8sia6, Ifitm1, Nucb2, Pdpn, 2310002L09Rik, Atp6v0e2, Ptgis, Ctla2a, Ca2, Pwwp3b, Gpx1, S100a9, Myl7, Inafm2, Gda, Ccl19, C1qa, Retnla, Ypel5, Stk26, Chad,
Fxyd5, Pla2g4a, Actn1, Ifi47, Mlana, AI605517, Adgra2, Myot, Lmo4, Isg20, Bdh1, Gltp, Kcnh2, Serpine2, Gpr34, Lcp1, Slc41a2, Adgrd1, Zfp229, Ctnnal1, Fgfr1, Slit3, Kcnk1, Cd48, Tmem163,
Pah, Nanp, Stx11, Max, Efemp1, Phka1, Ecm1, Cp, Slc7a7, Postn, Hspb7, Spr, S100a6, Fmod, Fcna, Rbp1, Cbr2, Vcam1, Vat1, Pla2g7, Hk1, C1qb, Hs3st1, Gpx3, Alox5ap,
Lrrn4cl, Sh3gl2, Gp1bb, Vasn, Msantd5f10, Arhgdib, S100a8, Smim5, Cnn1, Ube2c, Epyc, Npr3, Lmntd1, Timp2, Lsp1, Cd44, Ifi205, 2310067E19Rik, Eng, Enkur, Myl9, C1ra, Grk5, Fmo2, Dnajb14,
Pisd-ps3, Serpina3n, Cdh22, Kctd15, Lgals3, Usp18, Cyp2d22, Vsig4, S100a4, Fcer1g, Slc17a7, LOC100038947, Gp9, Ccn3, Cxcl13, Cfd, Timp1, Rab34, Stk16, Raph1, Dsel, Eps8, Ccl9, Id2, Gfpt2,
F5, Lyz2, Ear2, Ica1, C1qc, Sh3bgrl3, Lrrn4, Atp8b1, Arl6ip5, Frzb, Vegfd, Akr1c12, Casp12, Apod, Emp3, Hpse, Fam117a, Zfp146, Ephx1, Pcdhb21, Cygb, Igfbp4, Cbr3, Cilp, Klra3,
Sulf1, Mmp3, Cxcl14, Cd52, C430003N24Rik, Pdlim2, Spp1, Dkk3, Ugdh, Fam124a, Dram1, Ninl, Clec14a, Thbs1, Phlda3, Gpm6a, Tubb1, Foxc1, Smad6, Slc4a2, Tyrobp, Lad1, Tpm2, Ppp1r1b, Bmper,
Slc8a1, A130040M12Rik, Cdo1, Rraga, Icam1, Hamp, Ctse, Vit, C1s1, Nmrk2, Slc66a3, Vwf, Itgb2, Dbp, Pcdhb20, Wif1, Bmx, Reck, Sln, Adipoq, Ca3, Prg4, Gbp10, Itgam, Itgbl1,
Csrp2, Myl1, Olfml3, Agmo, Procr, Apol11b, Scn5a, Kcne4, Bhlhe40, E430024C06RIK, Dap, Ctsh, BC002189, Psap, Ube2l6, Smim3, Tmem176a, Isg15, P2ry12, Rgs10, Bkgd, Rab4a, Mcam, Cd24a, Ptgs1,
Csprs, Lum, Tspan4, Pdlim3, Ednra, 1200015M12Rik, Mrm1, Pfkfb1, Rgma, Tgfbi, Lilrb4a, Pgam1, Slc25a24, Ppl, Slc6a6, Vapb, Rsad2, Npm3-ps1

Down-regulated or lower (131):
Sh2d4a, Foxm1, Ivns1abp, Dnaja1, Scarb1, Hopx, Hsph1, Rgcc, Cyp26b1, Trp53i11, Xlr4c, Slc38a4, Ccn1, Scube2, Actr3b, Hspa1a, Cnksr3, Rsrp1, AW112010, Zmym1, Hspa1b, Ift122, Gadd45a, Mup7, Depp1,
Fnip2, Aqp1, Alb, Glul, Lrrc2, Ide, Ndrg4, LOC100504898, Nrep, Gm15972, Dusp1, Cdk1, Nek3, Proscos, Pde4d, Cxcl9, Adam19, Serpinh1, Nr4a1, Bdnf, Mest, Cxcr4, Otud1, 130004C03, Nckap5,
Serpinb6b, Map2k3os, Slc36a2, Pfkfb2, Fbxo32, Hspb1, Cd83, Slc25a38, Kcnip2, Klhl24, Ccdc117, H2ac23, Btg2, Lgi1, H2bc21, Nherf4, Dok4, Slc28a2, Rit1, Shld1, Tbc1d10c, Mreg, D230019N24Rik, Mknk2, Cdpf1,
Msh6, Cmbl, Pdk4, Ypel2, Fos, Ahsa2, Twf2, Retreg1, Dctpp1, Cdk18, Dcaf4, Ahsa1, Ppp1r14c, GM19586, Agpat2, Ivd, Ano10, Sesn1, H2ac25, Ca4, Myh7b, Tec, LOC100503214, Sbk1, Slc25a33,
P2ry14, Tfb1m, Tmod4, Rorc, BC023105, Bex1, Hspa8, Bcat2, Plet1os, Aplnr, Nrn1, Cmtm8, Ackr3, Tcea3, Mki67, Mup10, Ddit4, Gnb3, Ces1d, Errfi1, Atf3, Lmod3, Slc25a34, Cldn5, Ldhd,
Gm19277, Ntsr2, C80998, Cenpv, Nfil3, Dnajb1
